# Dapagliflozin

Organism: Homo sapiens
Source: Enrichr library LINCS L1000 Chem Pert Consensus Sigs
Set type: genes differentially expressed after treatment with a drug or compound
Resource: https://maayanlab.cloud/sigcom-lincs/#/Download

Up-regulated or higher (246):
ADAM10, ADAMTS1, ADH1B, AFP, ALDH1A3, ALDH3A1, ALDH3B1, AMPD3, ANO10, APOA2, APOM, ARL4C, ARPP19, ASPH, ATRAID, BACE2, BCL10, BIRC3, BMP4, BPHL, BST2, C2CD2, C7, CA12, CAPN3,
CARMIL1, CAST, CCND1, CD48, CDC42, CDC42SE1, CDCP1, CDHR1, CENPF, CHEK1, CKAP4, CLDN7, COG5, COG7, CORO2B, CSTA, CTDSPL, CTSC, CTSG, CTSH, CXCL1, CXCL8, CYP1B1, DBF4, DCLRE1C,
DCTD, DDX3Y, DEFB1, DEK, DMBT1, DNAJC7, DTL, E2F2, EFEMP1, EIF1AY, EIF3F, EIF5B, ELAVL1, EMD, ENC1, ENO2, EPAS1, EPCAM, EPHB2, ESD, ETS1, FABP1, FAM171A1, FCN1, FERMT1,
FGFBP1, FGFR4, FHOD3, FLNA, FN1, FOSL1, FOXC1, FST, FXYD2, FXYD6, GATA2, GATA3, GMDS, GNA13, GSTZ1, HAS2, HAT1, HBD, HIRA, HK3, HMGB2, HSD11B2, HSPA8, HYAL2, ICAM1,
ID1, ID3, IDE, IDH2, IGFBP2, IGFBP5, IGFBP6, IL1B, ITGA2, ITGA6, JAG1, JCHAIN, KCNQ1, KCTD12, KDM5D, KIF11, KIF5C, KLF2, KLF6, LAMA3, LCN2, LIF, LPO, LRRFIP1, LTB,
LTBP1, LTF, MAL, MAP3K1, MAP4K4, ME2, MECOM, MELK, MFAP4, MKI67, MMD, MMP12, MRPL23, MRPL3, MRPS18B, MSL2, MTPAP, MYCN, MYO1B, NAV3, NCAM1, NEDD4L, NFATC3, NFIB, NFKB2,
NKX3-1, NR2F2, NRP1, NRP2, NUDT4, NUSAP1, ODC1, PAICS, PBX3, PCBP4, PCNA, PDIA3, PDZD8, PDZK1IP1, PHACTR4, PHF20, PI3, PLAT, PLAU, PMEL, PNPLA2, POLR1D, POLR2L, PRR4, PTBP3,
PTP4A1, PTPRZ1, RAD23B, RARRES1, RBMX2, RELN, RETN, RIN3, RNF144A, RNF167, RNH1, RPL36, RPS4Y1, RPS5, RRM1, RRM2, RRP8, RSL1D1, RTN3, S100A2, S100A7, S100A9, SCAND1, SDC1, SEMA3A,
SEMA4D, SERPINB2, SERPINE2, SH3YL1, SIRAL2, SLC4A1, SMURF2, SNCA, SNRNP40, SORBS2, SPINK1, SPP1, SSB, SSR3, STC1, STK39, SVIL, TACSTD2, TALDO1, TBL1XR1, TCF21, TENT5C, TFPI2, TGFBR2, TGM2,
THBD, THBS1, TLK2, TM4SF1, TMOD3, TNFAIP3, TNFRSF12A, TNFSF10, TPX2, TRIB2, TSPAN1, TUBB2A, UBE2C, UMOD, USP9Y, VEGFC, VEZF1, WDR7, WDR76, WFDC2, ZMIZ1

Down-regulated or lower (246):
SLC24A3, MGAT2, NEFH, NPTX2, CXCL9, SLC35D1, LAT2, ANGPTL2, TPM2, GPNMB, APOL1, CXCL14, ECM2, EXOC3, PLAC8, SPOCK1, ETNK1, LPL, SYNM, ARF3, CYP2J2, SGK1, MT1M, OXTR, PCMTD2,
LGALS1, ISCA1, APOD, CEBPA, PDGFC, MET, HSPB8, ARG2, TNFAIP6, AMIGO2, SERPING1, MTF2, SHOX2, CEACAM5, ACADVL, HMGCS2, ESR1, PDGFRL, SCGB1D2, CXCL13, GPX4, CCK, SLC2A5, ANXA4, RFTN1,
LIMS1, PFKFB3, ANKRD10, PAM, MT1G, GUCY1A1, ALDH7A1, SERPINA5, FILIP1L, BLVRA, AHNAK2, FRY, IRS2, HMGN3, RUFY3, CD38, RELB, DDX3X, P2RY14, TMPRSS3, FSD1, IL32, ANXA1, DRAM1, TMEM43,
GNG11, ADGRG2, EFR3A, RNF115, SLC35G2, SLC39A8, SALL2, TAGLN2, TENT4A, HSD17B6, CEACAM6, NR1H3, CYP26B1, OLFML3, STAT6, CGA, GSTM3, TM4SF4, HOPX, SLC1A1, RCAN1, MKNK1, CPS1, RPL39L, NXF3,
OPN3, STK10, RGS16, RAB40B, MTUS1, HPGD, PPP1R13B, MAOB, PRKD1, SCGB2A2, STAG3, KRT8, GBP2, PLEKHM1, PDGFD, RAB29, UBA1, SMC1A, ZNF512B, DMD, ARID5B, MT1H, VCAM1, REEP1, MAP7,
ADIRF, SLC38A1, GYS2, PRKAR1A, MAGEA1, CP, SCGB2A1, KRAS, CXCL10, NECTIN3, MTRR, ZBTB20, XYLT1, TM2D1, CDIPT, WASF1, CTSZ, NIT1, SFTPB, FHL1, TTC39A, CYP2C18, PLAAT3, NNMT, HECA,
IRS1, FAM13A, TIMP1, HOXC6, GYG2, BASP1, MT1X, TFPI, S100A4, CMAS, SPIB, HSD17B2, TDO2, DNAJB14, MAP3K7CL, NSG1, PPARG, LSM5, SERPINF1, NUDT11, MT1F, PCP4, TM2D3, FAM169A, ALOX15B,
CHI3L1, KRT18, DBI, LPAR2, SLC7A5, CYP3A5, EGFL6, BAZ1A, LRP10, ENPEP, MT1E, ANXA10, DAPK1, MSX1, TAP1, SMPDL3A, EHD3, BEX1, GAS1, HMG20B, EIF5, MAGEA6, DLK1, CLIC3, SLC34A2,
MYBPC1, R3HDM4, PERP, ATP6V1D, KMO, RABAC1, TSPAN13, CDK14, SLC16A1, RGS13, VAMP1, NRIP1, YTHDF1, NOTCH2NLA, DNAJA3, MME, MAGEA12, CTSE, SEZ6L2, STIMATE, PTP4A3, TMEM176B, LOXL2, MSLN, SKAP2,
TWIST1, UGT2B28, PIK3C2B, MAGEA3, ST6GALNAC2, SLC38A2, SEPHS2, SFRP4, COL5A2, NLGN4X, ALDH5A1, ATP6AP2, PDE8B, SLC27A6, SLC30A1, HOXC10, CUX2, CSAD, SERPINA1, TENM1, RGL1
